Organism: Homo sapiens
Source: BioGRID ORCS
Library: Liu Human CRISPR Knockout Library (CRISPRn H1 H2, H1/H2) (CRISPRn, knockout, Cas9)
Format: Pool, positive and negative selection
Genes scored: 18460
Analysis: MaGeCK
Hit criterion: Score.1 (Log10 (p-value)) <= -3.0 OR Score.1 (Log10 (p-value)) >= 3.0
Study: Shu S (2020), PMID 32416067

Hits (248):
CDKN1A, KIRREL1, ELOA, CSK, UBE2M, PTPN14, ARID1A, FLCN, OTUD5, NF2, SMARCE1, PUM3, PTPMT1, MAP3K4, RNASEH2A, ARID4A, RNF7, PPAN, MEAF6, FRYL, SNAPC5, INTS14, CFL1, RNASEH2B, ZBTB1,
AMBRA1, BRD7, PXT1, HEATR3, CAND1, PTTG1, POMGNT1, WARS1, CPEB4, FRMD7, POF1B, POLE, AAMP, TRIP11, AZIN1, TPT1, MKX, CAPN11, GRWD1, EIF1AD, RLIM, RNASEH2C, RPS15, NPAT, EFNB2,
ISYNA1, PRPF31, MCM3, ZNF442, PRKG2, IL31, STN1, RBM10, TINAG, TRIM33, KIF18A, EIF2B5, HSCB, FTSJ3, TUBG1, NDRG3, PBRM1, SLCO1C1, MEGF10, ZNF121, DPH5, PGA4, KDM3B, EED, JUNB,
DNAH1, NRK, AGRP, TADA2B, RPL9, ARSA, FBXO40, PYGO2, LGALS7B, UNC45A, SPINK8, RB1, FABP5, TRIAP1, ASH1L, MED18, PAN3, MZT2A, CNGB3, MRPL40, CEP20, OR1L8, SKP2, ZFP14, DDX53,
SMN1, WAC, STRBP, UBL5, UFD1, PPFIBP1, RNF40, FOXN2, PHF2, TOR1B, COG4, NELFE, GCNT1, XRCC5, PAPOLB, PSMA8, NCOA3, TBCC, DCP1A, AFTPH, UBALD1, OR4K13, DNAI3, MYC, ELAVL1,
ST6GALNAC4, SNX9, HCFC2, GATAD1, SH3GLB2, DHDDS, POLR2I, ARAP1, DRAP1, CSTA, TAF11, SMKR1, KAZALD1, GOLGA8N, PPP4R2, ZEB1, MARK2, NSD1, KLRK1, PSMA3, EIF4A3, AKAP17A, PIGU, SLC9A2, TAX1BP1,
SERPINA5, KNG1, SPO11, TSLIG3B, ZNF878, PRKAA1, TTC27, POLDIP2, RBMS1, MED30, BFAR, SULT6B1, LEO1, NELFCD, PTPA, OR7G2, ANKRD18A, CCND1, ICE1, MIB1, OR8G5, WDHD1, SLC25A1, DYNC2I1, TUT7,
BAZ2B, NSFL1C, MARS1, PSMD1, ASIP, ART4, OR6C70, CAB39, RSPO4, CPXM1, METTL4, NELFA, PHKG1, ATG13, MYOF, RNF141, ASAP3, WTAP, BAZ1B, FKBP1A, TPH1, EP300, TCEANC2, PPCS, SCFD2,
SCRN3, ARL14EP, MED19, PLA2G2C, OR8B12, CCAR1, CCDC15, RNASE11, ADNP, STAG1, DR1, PDCD10, CREBBP, DUSP1, CKS1B, SNRPB2, KRCC1, SSMEM1, PRKDC, NELFB, CENPB, HDAC8, THAP12, PPP1R17, AARS1,
UBE2N, PBK, RFX7, PKN2, NAA35, SMG9, TSR1, MED24, EPC2, CEBPB, BEND3, MED23, ERO1A, CCDC112, NIPBL, GTF2H5, CDK5, SETD1A, TGFBR2, CTDSPL2, CSTF3, BRD2, CDK4

Screen: Increased/decreased drug resistance in SUM159PT, JQ1 1 µM
Genes with a negative score are depleted upon KO and represent genes whose loss increases sensitivity to JQ1.|Genes with a positive score are enriched upon KO and represent genes whose loss decreases sensitivity to JQ1.
Cells: SUM159PT (Breast Cancer Cell Line)
Setup: Drug Exposure, 5 Passages, JQ1 1 µM
Phenotype: response to chemicals
